Cabozantinib (S-malate)_SNU-423
Homo sapiens, Harmonizome dataset Tahoe Therapeutics Tahoe 100M Perturbation Atlas

Cabozantinib (S-malate) perturbation in SNU-423 cell line (Tahoe Therapeutics)

Set type: drug perturbation
Association: gene-drug perturbation associations by differential expression of gene following drug perturbation
Measurement: gene expression by RNA-seq

Increased expression (100):
SCD, MYH9, HLA-B, ZMIZ1, UGCG, MYOF, EEF1A1, TNS3, BICC1, ACTG1, SRRM2, HLA-A, EDIL3, OPTN, KYNU, CADM1, SMAD3, TOP2A, DST, IGFBP7, EIF1, PTMA, GALNT2, FRMD4A, PTPRK,
FLNA, INSIG1, FNDC3B, NAV2, TGFBI, PHF21A, HNRNPA1, DSCAM, RPS6, CDK19, OGA, TIMP2, CRIM1, ANKRD28, SREBF2, CENPF, N4BP2L2, CEP250, TBC1D5, MKI67, SOD2, RAD51B, SFTPA2, MBNL2, ZNF608,
ZNF292, SMYD3, FOXP1, MYLK, VEGFA, PABPC1, TNIP1, EXOC4, PDE4D, NUMA1, STARD4, TNRC6B, DPYSL3, RPL23, ACSL3, EEF2, PHLDB2, RPL37A, BRD2, AOPEP, RBM33, ZBTB20, LDLR, RNF213, HLA-C,
LRRC7, ADM, CACNB2, FBXO32, GOLGA4, PRKCSH, B2M, RALA, PRKN, SYNE2, UTRN, IMMP2L, CKAP5, HSPA8, RUNX2, ACACA, AUH, SETD5, ELOVL5, KIF4A, STAT2, ACSS2, KLHL24, FARS2, HUWE1

Decreased expression (100):
- GAPDH (glyceraldehyde-3-phosphate dehydrogenase)
- CD44 (CD44 molecule (IN blood group))
- GLIS3 (GLIS family zinc finger 3)
- AKAP12 (A-kinase anchoring protein 12)
- IQCJ-SCHIP1 (IQCJ-SCHIP1 readthrough)
- SERPINE1 (serpin family E member 1)
- MT2A (metallothionein 2A)
- VIM (vimentin)
- DCBLD2 (discoidin, CUB and LCCL domain containing 2)
- PLOD2 (procollagen-lysine,2-oxoglutarate 5-dioxygenase 2)
- HMGA2 (high mobility group AT-hook 2)
- VCAN (versican)
- VCL (vinculin)
- NDRG1 (N-myc downstream regulated 1)
- LDHA (lactate dehydrogenase A)
- MARCKS (myristoylated alanine rich protein kinase C substrate)
- TANC2 (tetratricopeptide repeat, ankyrin repeat and coiled-coil containing 2)
- EGR1 (early growth response 1)
- STC1 (stanniocalcin 1)
- IER3 (immediate early response 3)
- TMSB10 (thymosin beta 10)
- ABCA1 (ATP binding cassette subfamily A member 1)
- GBE1 (1,4-alpha-glucan branching enzyme 1)
- AGAP1 (ArfGAP with GTPase domain, ankyrin repeat and PH domain 1)
- CDH13 (cadherin 13)
- PNRC1 (proline rich nuclear receptor coactivator 1)
- MORF4L2 (mortality factor 4 like 2)
- KLF6 (KLF transcription factor 6)
- NAV1 (neuron navigator 1)
- ERRFI1 (ERBB receptor feedback inhibitor 1)
- PPFIBP1 (PPFIB scaffold protein 1)
- IL1RAPL1 (interleukin 1 receptor accessory protein like 1)
- NABP1 (nucleic acid binding protein 1)
- CXCL8 (C-X-C motif chemokine ligand 8)
- PHLDA1 (pleckstrin homology like domain family A member 1)
- SFRP1 (secreted frizzled related protein 1)
- UBE2E2 (ubiquitin conjugating enzyme E2 E2)
- RAB7A (RAB7A, member RAS oncogene family)
- ABL2 (ABL proto-oncogene 2, non-receptor tyrosine kinase)
- PALM2AKAP2 (PALM2 and AKAP2 fusion)
- VMP1 (vacuole membrane protein 1)
- CDCP1 (CUB domain containing protein 1)
- FTH1 (ferritin heavy chain 1)
- PAPPA (pappalysin 1)
- MT1X (metallothionein 1X)
- HDAC9 (histone deacetylase 9)
- ETS1 (ETS proto-oncogene 1, transcription factor)
- INHBA (inhibin subunit beta A)
- ZBTB38 (zinc finger and BTB domain containing 38)
- FN1 (fibronectin 1)
- GLIPR1 (GLI pathogenesis related 1)
- SLC38A1 (solute carrier family 38 member 1)
- ZSWIM6 (zinc finger SWIM-type containing 6)
- MAGI2 (membrane associated guanylate kinase, WW and PDZ domain containing 2)
- ITGA2 (integrin subunit alpha 2)
- GNAS (GNAS complex locus)
- HSPA5 (heat shock protein family A (Hsp70) member 5)
- LOX (lysyl oxidase)
- JUN (Jun proto-oncogene, AP-1 transcription factor subunit)
- PPARD (peroxisome proliferator activated receptor delta)
- MAP1B (microtubule associated protein 1B)
- RAI14 (retinoic acid induced 14)
- THBS1 (thrombospondin 1)
- IFIT3 (interferon induced protein with tetratricopeptide repeats 3)
- ABTB3 (ankyrin repeat and BTB domain containing 3)
- DIAPH2 (diaphanous related formin 2)
- RND3 (Rho family GTPase 3)
- UBA6 (ubiquitin like modifier activating enzyme 6)
- ELL2 (elongation factor for RNA polymerase II 2)
- RRBP1 (ribosome binding protein 1)
- NT5E (5'-nucleotidase ecto)
- SEC24A (SEC24 homolog A, COPII component)
- ARHGAP5 (Rho GTPase activating protein 5)
- EFNA5 (ephrin A5)
- GFPT2 (glutamine--fructose-6-phosphate transaminase 2)
- NFKBIZ (NFKB inhibitor zeta)
- ENO1 (enolase 1)
- ANKRD1 (ankyrin repeat domain 1)
- SIPA1L1 (signal induced proliferation associated 1 like 1)
- STAT1 (signal transducer and activator of transcription 1)
- AFF3 (ALF transcription elongation factor 3)
- PITPNC1 (phosphatidylinositol transfer protein cytoplasmic 1)
- PTPN12 (protein tyrosine phosphatase non-receptor type 12)
- PDE10A (phosphodiesterase 10A)
- HSP90AA1 (heat shock protein 90 alpha family class A member 1)
- EIF4A1 (eukaryotic translation initiation factor 4A1)
- GREM1 (gremlin 1, DAN family BMP antagonist)
- IQGAP1 (IQ motif containing GTPase activating protein 1)
- SAMD3 (sterile alpha motif domain containing 3)
- ASPH (aspartate beta-hydroxylase)
- IL6ST (interleukin 6 cytokine family signal transducer)
- FTL (ferritin light chain)
- SLC4A7 (solute carrier family 4 member 7)
- VDAC1 (voltage dependent anion channel 1)
- ITGA3 (integrin subunit alpha 3)
- ITGB1 (integrin subunit beta 1)
- IFI16 (interferon gamma inducible protein 16)
- YWHAZ (tyrosine 3-monooxygenase/tryptophan 5-monooxygenase activation protein zeta)
- RBFOX1 (RNA binding fox-1 homolog 1)
- TNNC1 (troponin C1, slow skeletal and cardiac type)
